BRD-K17086338_-666_HEPG2_6.0_h_10.0_um
Homo sapiens, Harmonizome dataset LINCS L1000 CMAP Signatures of Differentially Expressed Genes for Small Molecules

Set type: small molecule perturbation
Association: gene-small molecule associations by differential expression of gene following small molecule perturbation
Measurement: gene expression by L1000 assay

Increased expression (42):
- 1060P11.3
- ALDH1A3 (aldehyde dehydrogenase 1 family member A3)
- AREG (amphiregulin)
- BMP2 (bone morphogenetic protein 2)
- CCL20 (C-C motif chemokine ligand 20)
- CD55 (CD55 molecule (Cromer blood group))
- CEMIP (cell migration inducing hyaluronidase 1)
- CHIC2 (cysteine rich hydrophobic domain 2)
- DUSP6 (dual specificity phosphatase 6)
- EGR1 (early growth response 1)
- EGR3 (early growth response 3)
- F3 (coagulation factor III, tissue factor)
- FOSL1 (FOS like 1, AP-1 transcription factor subunit)
- HES1 (hes family bHLH transcription factor 1)
- ICAM1 (intercellular adhesion molecule 1)
- IER3 (immediate early response 3)
- IGHM (immunoglobulin heavy constant mu)
- IGKV4-1 (immunoglobulin kappa variable 4-1)
- IGLV2-23 (immunoglobulin lambda variable 2-23)
- IL33R (interleukin 33 receptor)
- MAFF (MAF bZIP transcription factor F)
- MT1E (metallothionein 1E)
- MT1F (metallothionein 1F)
- MT1G (metallothionein 1G)
- MT1H (metallothionein 1H)
- MT1HL1 (metallothionein 1H like 1)
- MT1X (metallothionein 1X)
- MT2A (metallothionein 2A)
- NES (nestin)
- NR4A1 (nuclear receptor subfamily 4 group A member 1)
- NR4A2 (nuclear receptor subfamily 4 group A member 2)
- PHLDA1 (pleckstrin homology like domain family A member 1)
- SEL1L3 (SEL1L family member 3)
- SERPINE1 (serpin family E member 1)
- SOD2 (superoxide dismutase 2)
- SPTLC2 (serine palmitoyltransferase long chain base subunit 2)
- STK39 (serine/threonine kinase 39)
- TFPI (tissue factor pathway inhibitor)
- THBS1 (thrombospondin 1)
- TIMP3 (TIMP metallopeptidase inhibitor 3)
- VNN1 (vanin 1)
- ZFP36 (ZFP36 zinc finger CCCH-type)

Decreased expression (51):
- TCN1 (transcobalamin 1)
- CTSB (cathepsin B)
- CHMP4A (charged multivesicular body protein 4A)
- POLE2 (DNA polymerase epsilon 2, accessory subunit)
- ANKRD10 (ankyrin repeat domain 10)
- HBB (hemoglobin subunit beta)
- KRT7 (keratin 7)
- GPER1 (G protein-coupled estrogen receptor 1)
- SKP2 (S-phase kinase associated protein 2)
- NR2F2 (nuclear receptor subfamily 2 group F member 2)
- METTL3 (methyltransferase 3, N6-adenosine-methyltransferase complex catalytic subunit)
- IFI44 (interferon induced protein 44)
- ID3 (inhibitor of DNA binding 3)
- CD36 (CD36 molecule (CD36 blood group))
- LDHB (lactate dehydrogenase B)
- PUDP (pseudouridine 5'-phosphatase)
- CYP1B1 (cytochrome P450 family 1 subfamily B member 1)
- FAM13A (family with sequence similarity 13 member A)
- MUC16 (mucin 16, cell surface associated)
- TPBG (trophoblast glycoprotein)
- CEBPA (CCAAT enhancer binding protein alpha)
- ACAA2 (acetyl-CoA acyltransferase 2)
- GATA3 (GATA binding protein 3)
- DLGAP5 (DLG associated protein 5)
- SLC47A1 (solute carrier family 47 member 1)
- LY6E (lymphocyte antigen 6 family member E)
- SCGB2A1 (secretoglobin family 2A member 1)
- GJA1 (gap junction protein alpha 1)
- CIAPIN1 (cytokine induced apoptosis inhibitor 1)
- EVI2B (ecotropic viral integration site 2B)
- TGFBI (transforming growth factor beta induced)
- PROM1 (prominin 1)
- PDZK1 (PDZ domain containing 1)
- LTF (lactotransferrin)
- HOXB7 (homeobox B7)
- DLEU1 (deleted in lymphocytic leukemia 1)
- HOXC6 (homeobox C6)
- BIRC5 (baculoviral IAP repeat containing 5)
- BRCA1 (BRCA1 DNA repair associated)
- CENPA (centromere protein A)
- BBOX1 (gamma-butyrobetaine hydroxylase 1)
- CAST (calpastatin)
- KIF20A (kinesin family member 20A)
- PARP2 (poly(ADP-ribose) polymerase 2)
- IFIT1 (interferon induced protein with tetratricopeptide repeats 1)
- ATF5 (activating transcription factor 5)
- ZNF586 (zinc finger protein 586)
- REEP5 (receptor accessory protein 5)
- TOP2A (DNA topoisomerase II alpha)
- HMGN3 (high mobility group nucleosomal binding domain 3)
- PAPSS2 (3'-phosphoadenosine 5'-phosphosulfate synthase 2)
